Gene set: Piroximone
Species: Homo sapiens
Database: Enrichr library LINCS L1000 Chem Pert Consensus Sigs
Set type: genes differentially expressed after treatment with a drug or compound
Resource: https://maayanlab.cloud/sigcom-lincs/#/Download

Up-regulated or higher (248):
A2M, ACTG2, ANO1, ANOS1, ANXA2, ANXA3, ARHGAP25, ARHGDIB, ARHGEF6, ARMCX2, ARMCX6, ARNT2, AUTS2, B3GNT2, BANK1, BAX, BHLHE41, BLNK, BTK, BZW2, C1QB, CCN1, CCN2, CCNB1, CD19,
CD200, CD40, CD59, CD72, CD74, CD79A, CD79B, CD96, CDA, CDC6, CEACAM5, CEMIP, CHD1L, CHD7, CHST2, CLU, COL11A1, COL15A1, COL4A5, COL9A3, CSRP2, CTNNAL1, CTNND1, CTSC, CTTN,
CXCL12, CXCL13, CXCR4, CYB5R2, CYP2A6, CYP4B1, CYTIP, CYTL1, DAAM1, DIO2, DIPK1A, DMD, EDEM1, EFNB2, EGR2, EHD3, EIF2S3, EMX2, ENPP2, ENTPD1, ERCC1, ESR1, F2R, FABP5, FABP7,
FCGBP, FKBP11, GABRP, GASK1B, GATM, GLIPR1, GNAS, GNG11, GPM6B, GPR37, GRAMD1C, GREM1, GRWD1, GZMB, HACD3, HBB, HBD, HERPUD1, HLA-B, HLA-DPA1, HLA-DPB1, HLA-DRA, HLA-DRB1, HNMT, HNRNPA1,
HOMER1, HPRT1, HSP90B1, IFI16, IGF2BP3, IL2RG, INTS3, IQGAP2, ITGA2, ITPRID2, JCHAIN, KCTD12, KIF5C, KRT15, LAMA3, LAT2, LGALS1, LGALS3BP, LRIG1, LUM, MACF1, MAGEA1, MAGEA11, MAGEA12, MAGEA3,
MAGEA6, MAN1A1, MAN2A1, MARCKS, MATN2, MEF2A, MICAL3, MMP1, MMP10, MMP12, MMP3, MNAT1, MSRA, NAGPA, NAT1, NAV2, NBN, NCAM1, NDC1, NELL2, NES, NID1, NME1, NVL, ORC1,
OSBPL10, OXTR, P2RX5, P2RY14, PALLD, PARP2, PAX5, PCSK6, PCTP, PDE4B, PDE8B, PDGFRA, PEG10, PHF11, PIK3R1, PLA2G4A, PLAT, PLCG2, PLEK2, PLEKHB1, PLPP3, POU2AF1, POU4F1, PPBP, PPM1H,
PPP3CA, PRSS21, PSD3, PTPRZ1, PUF60, QKI, RAB38, RAPGEF5, RCAN1, RFNG, RIPK2, RNASET2, ROBO1, RPS6KA1, RPS6KA2, RRS1, RXYLT1, SCGB2A1, SCGB2A2, SCUBE2, SELENBP1, SELENOP, SERPINB5, SFRP1, SLC12A2,
SLC1A5, SLC25A46, SLC39A8, SLC6A14, SLC7A11, SNX7, SORL1, SOSTDC1, SOX11, SPAG16, SPARC, SPARCL1, SPOCK1, SPON2, SSR1, ST13, ST3GAL5, ST6GALNAC5, STAP1, SUB1, SYNM, SYT17, TARBP1, TCEA1, TEX10,
TFAP2C, TFPI2, TGFBR2, TGFBR3, TIMP3, TMEM243, TMT1A, TOX3, TPD52, TPD52L2, TSPAN13, UBE2J1, VLDLR, VPREB1, VSNL1, VWF, WASHC4, WIPF1, WNT5A, XBP1, XK, ZBED2, ZCCHC24

Down-regulated or lower (241):
ADAM9, ADCY1, ADD3, ADIRF, AEBP1, ALDH2, ANPEP, ANXA4, AOC1, ATF3, ATP10A, ATP1A2, BAD, BASP1, BEX1, BEX3, BGN, BSG, CALCOCO2, CAMKK2, CAMSAP2, CBX1, CBX3, CBX6, CCDC88A,
CCDC92, CCL2, CCNA1, CCR2, CDH1, CDIPT, CEP350, CFB, CFD, CHI3L2, CHP1, CITED2, CLEC5A, CLIP3, CNPY3, COMP, COQ8A, CREB1, CRIP2, CST3, CTBP2, CTSG, CXCL2, CXCL8, CYCS,
CYFIP1, CYP1B1, CYP26B1, DACT1, DAPK1, DCK, DDX3Y, DLGAP4, DNAJA1, DNAJC6, DOK5, DPYSL2, DSE, DSP, DUSP4, DYNC1LI1, DYNLRB1, E2F2, EEF1A2, EIF1AY, ELANE, ELN, ELOVL5, EMP1, ENO2,
EPB41L1, EPHB6, EPHX1, ETFB, EXOSC4, FBLN2, FGFR3, FKBP1B, FOS, FOSB, FOXC1, FPR1, FXYD2, GALNT11, GCH1, GDF15, GFPT2, GGH, GSTM3, HAS1, HES1, HGSNAT, HLA-DQA1, HPCA, HSPB1,
ID1, IFI35, IGHMBP2, IL32, IL6R, INHBA, IPO13, ISYNA1, ITPR3, JPT2, KDM5D, KDM6B, KLF2, KPNA2, KRT7, LAMC1, LBP, LCN2, LEPR, LSR, LTBP3, MAMLD1, MCUB, MECOM, MED1,
MEIS1, MELK, MGP, MICAL2, MINK1, MLLT11, MMP9, MN1, MT1E, MT1F, MT1M, MXRA7, MYBL2, NADK, NAGK, NAMPT, NBR1, NCKAP1, NDRG1, NEK7, NFKBIA, NOTCH3, NPDC1, NUDT11, NYNRIN,
OGDH, OLR1, PBLD, PCK1, PCNA, PCSK1N, PDE10A, PDGFC, PELI1, PER1, PHF20, PHLDA2, PKM, PLA2G2A, PLOD2, PLS3, PNMA2, PPFIA1, PPP1R1A, PRKCD, PRTN3, PSMD10, PTK2, PTK2B, PTP4A3,
RAB11FIP1, RAB13, RAB29, RAB5IF, RAP1GAP, RBM34, RGCC, RGS20, RHEB, RHOBTB3, RNASE3, RNF167, RPS4Y1, RPS5, RRM2, S100A2, S100A4, SAC3D1, SCD, SCNN1A, SDC4, SEL1L3, SEPHS2, SFRP4, SH3BP4,
SIRT1, SLC1A3, SLC20A1, SLC2A10, SLC2A6, SLC38A2, SLN, SMYD3, SNAP25, SNX10, SOCS2, SPINT1, SPRED2, ST18, STK10, STK38, TBX3, TCEAL9, TDP2, TIMM22, TIMP4, TIPARP, TKTL1, TLK2, TLR4,
TMEM38B, TNFAIP2, TNFAIP6, TNNT1, TPSAB1, TPSB2, TRAPPC3, TRAPPC6A, TSPO, TSPYL5, TULP3, TYMS, UCHL1, VAT1, VCAM1, VSIG4
